Organism: Homo sapiens
Source: Enrichr library LINCS L1000 Chem Pert
Set type: genes differentially expressed after treatment with a drug or compound
Resource: https://clue.io/

Up-regulated or higher (27):
- ADH5 (alcohol dehydrogenase 5 (class III), chi polypeptide)
- ARHGAP28 (Rho GTPase activating protein 28)
- BATF (basic leucine zipper ATF-like transcription factor)
- CA12 (carbonic anhydrase 12)
- CBFA2T2 (CBFA2/RUNX1 partner transcriptional co-repressor 2)
- CDK2 (cyclin dependent kinase 2)
- CFAP45 (cilia and flagella associated protein 45)
- CHRDL1 (chordin like 1)
- CIZ1 (CDKN1A interacting zinc finger protein 1)
- CLPX (caseinolytic mitochondrial matrix peptidase chaperone subunit X)
- CLTA (clathrin light chain A)
- COL1A1 (collagen type I alpha 1 chain)
- CRK (CRK proto-oncogene, adaptor protein)
- DLGAP1 (DLG associated protein 1)
- DLGAP4 (DLG associated protein 4)
- DNAJC9 (DnaJ heat shock protein family (Hsp40) member C9)
- DSG2 (desmoglein 2)
- EP400 (E1A binding protein p400)
- GMNN (geminin DNA replication inhibitor)
- GNB5 (G protein subunit beta 5)
- GPR12 (G protein-coupled receptor 12)
- MARS1 (methionyl-tRNA synthetase 1)
- MSH6 (mutS homolog 6)
- NAXD (NAD(P)HX dehydratase)
- NOTCH1 (notch receptor 1)
- RPL39L (ribosomal protein L39 like)
- SPP1 (secreted phosphoprotein 1)

Down-regulated or lower (5):
- AHCYL2 (adenosylhomocysteinase like 2)
- CCDC25 (coiled-coil domain containing 25)
- CENPN (centromere protein N)
- CPNE3 (copine 3)
- IL16 (interleukin 16)

Gene list: CPC007 VCAP 6H-BRD-K18595892-10.0
